Set: Proglumide_SNU-423
Species: Homo sapiens
Database: Harmonizome dataset Tahoe Therapeutics Tahoe 100M Perturbation Atlas
Description: Proglumide perturbation in SNU-423 cell line (Tahoe Therapeutics)
Set type: drug perturbation
Association: gene-drug perturbation associations by differential expression of gene following drug perturbation
Measurement: gene expression by RNA-seq

Increased expression (100):
GAPDH, VEGFA, HSP90AB1, ELL2, DSCAM, ADM, MXI1, PLOD2, VMP1, BNIP3, MSN, ARRDC3, UGCG, ZFP36L1, TXNIP, NDRG1, RB1CC1, GOLGA4, UBA6, MYOF, BRD2, PLIN2, P4HA1, FHIP1A, LRRFIP1,
JMJD1C, GBE1, PABPC1, RND3, AKAP12, TOP2A, HILPDA, FTL, FBXO32, CITED2, BTG1, TENT5A, ARFGEF3, SQSTM1, OPTN, RPS12, SLC2A3, IL1RAP, DUSP5, CDK19, STAT3, ZNF292, MMP12, BASP1, CTNND1,
CCNL1, UBE2H, ZNF638, B2M, PPP1R15A, BCL6, ZNF654, TIMP2, EIF2AK2, SOX9, OGA, PPARD, EPAS1, FAM13A, KLHL24, FLNB, STC1, TSC22D2, RPL21, YEATS2, HNRNPA1, KMT2E, AKAP9, KDM2A, RPS2,
GPRC5A, UBC, NAV2, DEPP1, NGLY1, TMF1, RBPJ, NAMPT, SETD5, UBE4B, SPAG9, NPEPPS, SPSB1, BNIP3L, NOTCH2, PHC3, HELZ, BACE2, RNF24, CERT1, FOXO3, RNMT, CHD1, ZNF395, ESYT2

Decreased expression (100):
GLIS3, FN1, FRMD4A, EXT1, COL6A3, DST, BICC1, IQCJ-SCHIP1, SOD2, HMGA2, CDH13, PTPRK, PAPPA, MYH9, TANC2, HSPA5, VIM, NHS, AHNAK, LPP, FNDC3B, DIAPH2, MAML2, ZBTB20, RNF213,
CD44, ADAM12, ZFAND3, THBS1, SOX5, COL1A1, HLA-B, TNS3, PALM2AKAP2, FOXP1, IL1RAPL1, ZMYND8, P4HA2, SMYD3, EFNA5, SMAD3, SCD, IMMP2L, ARID1B, RAI14, ATXN1, SERPINE1, NAV1, FAM20C, TXNRD1,
AKT3, COL5A1, ACSL4, SEMA3A, TPM1, UBE2E2, CXCL8, IER3, RIGI, PARP14, SLC38A1, EDIL3, MACF1, VCAN, DCBLD2, CEP112, CADM1, TRIP12, FBXL7, ABCA1, ATG7, SPARC, GPC6, INPP4B, NCOA7,
TNNC1, PHLDB2, CALR, SLC35F3, THBS2, IGF2BP3, SUPT3H, NRP1, HUWE1, MAP1B, TMSB4X, DLG1, CASK, MYCBP2, TMEM132D, PLCB4, ZBTB38, PDE1C, TMSB10, EXOC4, TRMT11, RBMS3, TGFBI, EHBP1, COL1A2
